Organism: Homo sapiens
Source: Enrichr library LINCS L1000 Chem Pert Consensus Sigs
Set type: genes differentially expressed after treatment with a drug or compound
Resource: https://maayanlab.cloud/sigcom-lincs/#/Download

Up-regulated or higher (249):
CD59, TF, PAH, COL3A1, OSBPL10, PTGIS, AFM, CYP2C8, HSD17B2, SYBU, DSP, FNDC3B, COL4A3, SCGB2A2, LGMN, IGF1, CDC20, ABAT, PDIA3, IL17RB, SOWAHC, GASK1B, DDR1, DCN, IFIT1,
NR2F1, SFRP1, DIO1, FGL1, SERPING1, SEMA5A, IL33, POU2AF1, WASHC4, C7, RAP2A, DPYD, PIP, ASCL1, CLDN3, KRT7, CXCL11, METRN, GGT5, TMEM176A, EIF5A, DPYS, CRABP1, COMP, HGF,
CCR2, AZGP1, LGALS4, INSM1, AKAP12, BUD23, POSTN, TRIP13, FABP5, ACD, ARPP19, SNX7, PTPRN2, CFH, ANXA10, GUCY1A1, CPB2, ADA2, FXYD6, CCR1, CXCL9, GPX3, FABP7, SELENOP, CD36,
TPD52L1, MARCO, CILP, KIT, PALMD, ISLR, HMGCS1, TM4SF4, LUM, HEY2, SOX11, SLC1A1, PHLDA1, SH3BP4, EIF4A1, GSE1, DMD, SERPINF1, ALB, PROM1, KRT14, ALDH1A1, TIMP3, PLA2G15, CBFB,
AKR1B10, TFPI, TBC1D9, FABP4, CDH1, NHERF1, CRYBG1, TMEM176B, CXCL13, NEBL, KRT19, NFATC3, C1QA, SCNN1A, TPD52, RBP1, VCAN, TUBB2A, PALLD, ESRP2, CYP2A6, PNKP, TRMT11, TSPAN13, PEG10,
PCDH9, KCTD14, GPX2, CDO1, NR2F6, GDPD5, THBS2, STAP1, PDZK1, ALCAM, ACTA2, BEX1, EFHD1, APOH, FAM3C, CHRDL1, IL27RA, ITIH2, MGP, COTL1, ADGRF5, NDN, CYP1B1, GC, GABRP,
ACAA2, AREG, COL14A1, FUS, IL13RA2, CHEK1, NAP1L3, KCTD12, MSH6, TAGLN, ADH1C, HOXA5, IGFBP4, SERPINB5, SERPINA7, WWTR1, SLC39A6, MPDZ, UGT2B4, HYAL1, BCHE, CRP, GALNT6, SORBS1, ECHDC3,
ADH1B, HPD, RARRES2, RBBP8, AOC3, TOX3, FMO3, MYB, GINS2, CYP2E1, ERBB4, CACNA2D2, CCL19, STK26, CES1, ADGRL2, GLS, SERPINA5, PERP, APOD, SOBP, PDGFRA, CDC25B, ADH1A, GSTA1,
SERPINA3, TMEM45A, HNMT, ITPR3, CX3CR1, CDH19, NFIB, EPCAM, FKBP5, TLR4, SCN3A, CRIP1, S100A14, MACF1, CCNA1, TMT1A, ALDH1A3, HLA-DQA1, CHMP4A, PBX3, TDO2, BHMT2, KRT18, MUC1, TFF1,
CCN2, PAPSS2, IFI30, PLIN2, AOX1, RBM47, FBLN5, CHP1, TGFA, STX1A, TM4SF1, BUB1, APOA1, PON3, CTSC, SQLE, EPB41L4B, HACD3, GSTT1, SPINT2, TMPRSS3, TOP2A, PCOLCE, IRF8

Down-regulated or lower (244):
NAMPT, HBD, KRT13, WNT5A, SPATA20, ZNF331, OLFM4, CAP2, MDM2, POLR2I, ZNF430, MRPS16, DEFA4, CST7, RETN, RPS17, HECA, PSMB7, F3, IRF1, GNG10, GMPR, RNASE2, EMX2, TMEM14B,
ASB8, OSBP2, CHST2, PDGFRL, TMOD1, LOXL2, ARHGEF10, SIGLEC15, PGLYRP1, FOXF1, SOCS2, TMEM158, IL2RG, AHSP, LST1, LCN2, PPP1R15A, MGST3, SLC47A1, LY75, PTGS2, TNFAIP2, EPHA4, CCNB2, DOK5,
MBOAT7, CLCA1, TSC22D1, CEACAM8, CLC, PRKAR2B, NFKB1, FLNC, IFITM1, ENO2, ISCA1, CAMP, SLC16A6, MDK, LPAR1, PRDX2, AZU1, ZNF586, DNAJB14, PRG2, CCN3, SLC7A11, MUC4, PRRG1, SLC30A1,
CXCL8, G3BP1, GALNT12, SOD2, TTLL7, SEMA6A, LTF, MID1IP1, CDYL, RAB9A, ASNS, PPBP, CRISP3, CTSG, LOX, CAPN3, MME, TENT5C, CPM, NID2, S100A12, ZNF12, IER5, ABCF1, MYL4,
PDE4D, CDK5R1, TOB2, BPI, FZD2, CEMIP, TKTL1, PF4, XK, CHAC1, GAD1, ZG16, HBB, ERAP2, QPCT, FOSL2, SAR1B, MMP8, LEF1, RGCC, SLC2A5, CD55, COX7A2L, ANO10, PKD2,
DIO2, TACC1, MPP1, STOM, AQP3, CYBRD1, UXT, COXFA4, ADH5, MPO, SH3GL3, MSLN, MMP9, SLC2A1, KLF1, DNAJB1, ABCC4, ATF1, COL18A1, RABGAP1, NOP10, TMEM11, RNF11, YPEL5, SLPI,
UQCR11, MIOS, COL4A5, PKM, CLEC2B, CCNG1, HSPB8, BASP1, IL7R, ZNF266, IGBP1, GREM1, AKAP8, RPA3, TPD52L2, NDP, ATF3, IPO13, KCNJ2, GBE1, CIZ1, OXA1L, COX7B, RELB, MICALL1,
GSTM3, ADI1, BCL2A1, SLC25A14, NRN1, VAMP5, GYPC, RGS1, ELANE, THAP11, CNPY3, UQCRH, ITPKB, PGK1, SPRY1, RNASE3, BHLHE41, BLVRB, TIMM8B, RBM38, P3H2, NELL1, POLR1D, UQCRQ, GPX7,
S100P, GPER1, DMTN, CD99, BCAT1, PPP2R3C, PRAME, MICAL2, RPS4Y1, ADM, BPGM, PLAT, EPHB2, TSC22D3, SRGN, ZBTB43, PAMR1, KCNJ15, DNM1, RPL26, DHDDS, VEGFA, PIR, EMC3, DMBT1,
FOXF2, EVI2A, DDX21, SLC25A37, HCFC1R1, SPON2, UFM1, ICAM1, UBL5, UBE2E1, MID1, KRAS, METAP1, CSGALNACT1, LDHB, UBB, PPP6C, S100A9, NEFM

Set: SA-1938421
